Set: CPC006 HCC515 6H-retinoic acid-40.0
Species: Homo sapiens
Database: Enrichr library LINCS L1000 Chem Pert
Set type: genes differentially expressed after treatment with a drug or compound
Resource: https://clue.io/

Up-regulated or higher (20):
- ABAT (4-aminobutyrate aminotransferase)
- ABCA1 (ATP binding cassette subfamily A member 1)
- ACTL6B (actin like 6B)
- ADRA1A (adrenoceptor alpha 1A)
- ALDOB (aldolase, fructose-bisphosphate B)
- AMZ2 (archaelysin family metallopeptidase 2)
- ANKRD12 (ankyrin repeat domain 12)
- ARHGAP22 (Rho GTPase activating protein 22)
- B3GALT1 (beta-1,3-galactosyltransferase 1)
- BGN (biglycan)
- BNC2 (basonuclin zinc finger protein 2)
- CD81 (CD81 molecule)
- CD86 (CD86 molecule)
- CLN3 (CLN3 lysosomal/endosomal transmembrane protein, battenin)
- DNAJC4 (DnaJ heat shock protein family (Hsp40) member C4)
- EP300 (EP300 lysine acetyltransferase)
- ERAP1 (endoplasmic reticulum aminopeptidase 1)
- ERGIC3 (ERGIC and golgi 3)
- PTK2B (protein tyrosine kinase 2 beta)
- TMCO1 (transmembrane and coiled-coil domains 1)

Down-regulated or lower (23):
AAK1, APOE, ARHGAP33, AURKA, CDH3, CHL1, CLEC1B, CNOT3, CNOT8, COL4A3, COPS7B, DNTTIP2, EIF4B, GAPDH, GTF2H2B, HBB, HDAC6, IFI44L, OTUB1, PREP, PTPN1, ZNF821, ZNF83
